Gene set: Demeclocycline_SW 900
Species: Homo sapiens
Database: Harmonizome dataset Tahoe Therapeutics Tahoe 100M Perturbation Atlas
Description: Demeclocycline perturbation in SW 900 cell line (Tahoe Therapeutics)
Set type: drug perturbation
Association: gene-drug perturbation associations by differential expression of gene following drug perturbation
Measurement: gene expression by RNA-seq

Increased expression (100):
TMEM156 NRIP1 DCBLD2 OSMR NRP1 NTN4 ATP2B1 TFPI ITGA2 NPAS2 SMAD3 MCTP2 HIF1A CAB39 RUNX2 HNRNPA2B1 EREG SERINC1 PITPNC1 LTBP1 ARHGAP5 CRIM1 ATP2B4 GPCPD1 SVIL
SPRED1 NR3C1 PELO WWTR1 HS2ST1 RASSF8 AREG B4GALT5 HSP90AB1 NALF1 TGFBR2 CDH11 BICC1 LIFR HIPK2 MAP3K9 ZEB2 STAT1 RBPMS RAB31 TXNRD1 MAP3K5 ZC3H12C UACA GALNT2
MAP3K2 FHL2 STK24 TOP1 RBMS1 FNDC3A ANKRD28 ARHGAP42 DOCK5 PTPN12 AHR UBE2E3 ADD3 PHC2 FOXO1 RDH10 PPP1R12A ITGB5 GPAT3 KLF12 DST SIPA1L2 TSHZ3 IFI44L SLTM
FBXL5 SON AOPEP RFFL CDCP1 PLPP3 SYNJ2 CDC42BPA MB21D2 CAMKMT GRAMD1B DNMBP TNFRSF21 SEPTIN9 IL6ST PTBP3 SOCS5 SMYD3 NOVA1 LAMA4 CCNJL ZNRF1 ATOSA EIF4EBP2 CD44

Decreased expression (100):
- GAPDH (glyceraldehyde-3-phosphate dehydrogenase)
- PTMA (prothymosin alpha)
- FN1 (fibronectin 1)
- NRG1 (neuregulin 1)
- NDRG1 (N-myc downstream regulated 1)
- HSP90B1 (heat shock protein 90 beta family member 1)
- HLA-B (major histocompatibility complex, class I, B)
- P4HB (prolyl 4-hydroxylase subunit beta)
- SQSTM1 (sequestosome 1)
- TMSB10 (thymosin beta 10)
- VIM (vimentin)
- PKM (pyruvate kinase M1/2)
- FTL (ferritin light chain)
- TMSB4X (thymosin beta 4 X-linked)
- HSPA5 (heat shock protein family A (Hsp70) member 5)
- LOC102724023 (glutamine amidotransferase class 1 domain containing 3B)
- TRIO (trio Rho guanine nucleotide exchange factor)
- ACTG1 (actin gamma 1)
- STC2 (stanniocalcin 2)
- RPS6 (ribosomal protein S6)
- POLR2A (RNA polymerase II subunit A)
- RBPJ (recombination signal binding protein for immunoglobulin kappa J region)
- S100A6 (S100 calcium binding protein A6)
- CXCL8 (C-X-C motif chemokine ligand 8)
- GBE1 (1,4-alpha-glucan branching enzyme 1)
- HILPDA (hypoxia inducible lipid droplet associated)
- IER3 (immediate early response 3)
- KCNMA1 (potassium calcium-activated channel subfamily M alpha 1)
- IFI27 (interferon alpha inducible protein 27)
- RPL35A (ribosomal protein L35a)
- RPLP1 (ribosomal protein lateral stalk subunit P1)
- GRB10 (growth factor receptor bound protein 10)
- VEGFA (vascular endothelial growth factor A)
- LIMCH1 (LIM and calponin homology domains 1)
- RPL31 (ribosomal protein L31)
- SLC5A3 (solute carrier family 5 member 3)
- EGR1 (early growth response 1)
- SFTPA2 (surfactant protein A2)
- CANX (calnexin)
- LMNA (lamin A/C)
- SOX4 (SRY-box transcription factor 4)
- GNAS (GNAS complex locus)
- SERPINE2 (serpin family E member 2)
- ENO1 (enolase 1)
- FTH1 (ferritin heavy chain 1)
- B2M (beta-2-microglobulin)
- RABGEF1 (RAB guanine nucleotide exchange factor 1)
- RPL37A (ribosomal protein L37a)
- PLIN2 (perilipin 2)
- CADM1 (cell adhesion molecule 1)
- TPT1 (tumor protein, translationally-controlled 1)
- PGK1 (phosphoglycerate kinase 1)
- ZFP36L1 (ZFP36 like 1 zinc finger CCCH-type)
- IGFBP3 (insulin like growth factor binding protein 3)
- RPS29 (ribosomal protein S29)
- ENO2 (enolase 2)
- MRPS6 (mitochondrial ribosomal protein S6)
- IGFBP5 (insulin like growth factor binding protein 5)
- CYP1B1 (cytochrome P450 family 1 subfamily B member 1)
- RPS11 (ribosomal protein S11)
- ASH1L (ASH1 like histone lysine methyltransferase)
- SEC31A (SEC31 homolog A, COPII component)
- RPS25 (ribosomal protein S25)
- RPS23 (ribosomal protein S23)
- NAMPT (nicotinamide phosphoribosyltransferase)
- TENM4 (teneurin transmembrane protein 4)
- RPS3 (ribosomal protein S3)
- HNRNPH1 (heterogeneous nuclear ribonucleoprotein H1)
- RPS24 (ribosomal protein S24)
- RPS16 (ribosomal protein S16)
- RAI14 (retinoic acid induced 14)
- CALU (calumenin)
- GNPDA1 (glucosamine-6-phosphate deaminase 1)
- PHLDA1 (pleckstrin homology like domain family A member 1)
- LOC112694756 (uncharaterized LOC112694756)
- GOLGA4 (golgin A4)
- TPI1 (triosephosphate isomerase 1)
- KPNB1 (karyopherin subunit beta 1)
- PABPC1 (poly(A) binding protein cytoplasmic 1)
- S100A9 (S100 calcium binding protein A9)
- DDIT4 (DNA damage inducible transcript 4)
- KDM3A (lysine demethylase 3A)
- S100A10 (S100 calcium binding protein A10)
- RAB7A (RAB7A, member RAS oncogene family)
- ZMYND8 (zinc finger MYND-type containing 8)
- YWHAZ (tyrosine 3-monooxygenase/tryptophan 5-monooxygenase activation protein zeta)
- PDE4D (phosphodiesterase 4D)
- SCD (stearoyl-CoA desaturase)
- ANKRD11 (ankyrin repeat domain 11)
- RACK1 (receptor for activated C kinase 1)
- RPS19 (ribosomal protein S19)
- LRRC23 (leucine rich repeat containing 23)
- MKI67 (marker of proliferation Ki-67)
- FBXO11 (F-box protein 11)
- ZC3HAV1 (zinc finger CCCH-type containing, antiviral 1)
- RPL8 (ribosomal protein L8)
- FLNB (filamin B)
- MORF4L2 (mortality factor 4 like 2)
- TAS2R14 (taste 2 receptor member 14)
- CTSD (cathepsin D)
